AA-22-PQ14_0.01uM
Homo sapiens, Harmonizome dataset NIBR DRUG-seq U2OS MoA Box Gene Expression Profiles

Dose=0.01uM, trans-3,4,4a,5,10,10a-hexahydro-9-iodo-6-methoxy-4-methyl-2H-naphth[2,3-b]-1,4-oxazine, ADRA1A agonist targeting ADRA1A (Novartis, 15131080)

Link: https://pubchem.ncbi.nlm.nih.gov/compound/15131080
Set type: drug perturbation
Association: gene-drug perturbation associations by differential expression of gene following drug perturbation
Measurement: gene expression by RNA-seq

Increased expression (2):
- RPL22 (ribosomal protein L22)
- ZNF287 (zinc finger protein 287)
